Gene list: CPC013 MCF7 24H-s1093-10.0
Species: Homo sapiens
Database: Enrichr library LINCS L1000 Chem Pert
Set type: genes differentially expressed after treatment with a drug or compound
Resource: https://clue.io/

Up-regulated or higher (25):
- ADH5 (alcohol dehydrogenase 5 (class III), chi polypeptide)
- APOE (apolipoprotein E)
- ARID5B (AT-rich interaction domain 5B)
- ASRGL1 (asparaginase and isoaspartyl peptidase 1)
- ATP6V0E1 (ATPase H+ transporting V0 subunit e1)
- BCR (BCR activator of RhoGEF and GTPase)
- BHLHE40 (basic helix-loop-helix family member e40)
- C2CD5 (C2 calcium dependent domain containing 5)
- CAPZA2 (capping actin protein of muscle Z-line subunit alpha 2)
- CCNH (cyclin H)
- DLGAP4 (DLG associated protein 4)
- FRMPD1 (FERM and PDZ domain containing 1)
- GLI2 (GLI family zinc finger 2)
- GRID2 (glutamate ionotropic receptor delta type subunit 2)
- HNRNPD (heterogeneous nuclear ribonucleoprotein D)
- HNRNPH2 (heterogeneous nuclear ribonucleoprotein H2)
- LINC01565 (long independently transcribed non-coding RNA 1565)
- MYO1F (myosin IF)
- PTK2B (protein tyrosine kinase 2 beta)
- SMC1A (structural maintenance of chromosomes 1A)
- SNCA (synuclein alpha)
- STK10 (serine/threonine kinase 10)
- USP14 (ubiquitin specific peptidase 14)
- ZWINT (ZW10 interacting kinetochore protein)
- ZXDB (zinc finger X-linked duplicated B)

Down-regulated or lower (8):
- ANAPC5 (anaphase promoting complex subunit 5)
- P2RY13 (purinergic receptor P2Y13)
- ATP6V0A1 (ATPase H+ transporting V0 subunit a1)
- NTRK2 (neurotrophic receptor tyrosine kinase 2)
- NUP210 (nucleoporin 210)
- TFDP1 (transcription factor Dp-1)
- MOG (myelin oligodendrocyte glycoprotein)
- BTD (biotinidase)
